Organism: Homo sapiens
Source: Harmonizome dataset CMAP Signatures of Differentially Expressed Genes for Small Molecules
Set type: small molecule perturbation
Association: gene-small molecule associations by differential expression of gene following small molecule perturbation
Measurement: gene expression by microarray

Increased expression (100):
ABCA7, ACP3, ANKRD12, APP, ASAP1, ASPSCR1, B4GALT4, BIN1, CAPN2, CASP10, CBX7, CCDC93, CDADC1, CDC42BPA, CDK16, CDK19, CDYL, CELF1, CLCN5, COMT, DGCR11, DNAJB9, DNMBP, DTNA, ELOVL6,
ELP6, ETV5, EVA1B, FAM114A1, FANCF, FOXJ2, GRIK5, GRK3, GUSBP3, H1-6, HNRNPA3P1, HSPA4, IL18RAP, KAZN, KRIT1, LIMS1, LOC157562, LPIN2, MAP3K12, MEF2A, MLLT3, NCBP1, NEK1, NLK, NUMA1,
OPA3, PBXIP1, PDE4DIP, PIEZO1, PIP5K1A, PLCB2, PMS2P2, POLL, PPFIBP2, PTAFR, RAB3IL1, RBKS, REPS1, RGS10, RRP1B, SCRN3, SEC24D, SGSM3, SH3BP2, SIK1, SIK3, SIPA1L1, SLC19A1, SLC35A2, SLC37A4,
SLC7A11, SLC8B1, SOCS2, SREBF1, STAG3L4, STXBP6, SULT1A2, TAF1C, TCF7L2, TEDC2, TIMM22, TMEM254, TNFRSF21, TPD52, TRAM2, TUT1, VPS13D, WBP4, WDR44, XRCC6, ZBED4, ZBTB40, ZDHHC18, ZNF174, ZNF839

Decreased expression (99):
- LSP1 (lymphocyte specific protein 1)
- ANO10 (anoctamin 10)
- LIG4 (DNA ligase 4)
- ZNF226 (zinc finger protein 226)
- GNL1 (G protein nucleolar 1)
- C1orf56 (chromosome 1 open reading frame 56)
- IFIT1 (interferon induced protein with tetratricopeptide repeats 1)
- HP (haptoglobin)
- NDE1 (nudE neurodevelopment protein 1)
- GALK1 (galactokinase 1)
- SMYD5 (SMYD family member 5)
- LYPLA2P1 (LYPLA2 pseudogene 1)
- NUBPL (NUBP iron-sulfur cluster assembly factor, mitochondrial)
- PLA2G12A (phospholipase A2 group XIIA)
- LINC00115 (long independently transcribed non-coding RNA 115)
- NAA80 (N-alpha-acetyltransferase 80, NatH catalytic subunit)
- ZNF665 (zinc finger protein 665)
- NUDT2 (nudix hydrolase 2)
- ADGRA3 (adhesion G protein-coupled receptor A3)
- PJA1 (praja ring finger ubiquitin ligase 1)
- ARHGEF10L (Rho guanine nucleotide exchange factor 10 like)
- IRF9 (interferon regulatory factor 9)
- PFKL (phosphofructokinase, liver type)
- CEP97 (centrosomal protein 97)
- PIM1 (Pim-1 proto-oncogene, serine/threonine kinase)
- RNF167 (ring finger protein 167)
- FES (FES proto-oncogene, tyrosine kinase)
- BATF (basic leucine zipper ATF-like transcription factor)
- LTB (lymphotoxin beta)
- SIRT2 (sirtuin 2)
- RNF122 (ring finger protein 122)
- TMEM39B (transmembrane protein 39B)
- SARS2 (seryl-tRNA synthetase 2, mitochondrial)
- NT5M (5',3'-nucleotidase, mitochondrial)
- POLH (DNA polymerase eta)
- SLC25A10 (solute carrier family 25 member 10)
- RNF141 (ring finger protein 141)
- HSPBP1 (HSPA (Hsp70) binding protein 1)
- DEF8 (differentially expressed in FDCP 8 homolog)
- UBE2NL (ubiquitin conjugating enzyme E2 N like (gene/pseudogene))
- TBL3 (transducin beta like 3)
- FHIT (fragile histidine triad diadenosine triphosphatase)
- PRSS53 (serine protease 53)
- ZC3H3 (zinc finger CCCH-type containing 3)
- ZNF215 (zinc finger protein 215)
- PPDPF (pancreatic progenitor cell differentiation and proliferation factor)
- GCH1 (GTP cyclohydrolase 1)
- PYGB (glycogen phosphorylase B)
- MCOLN1 (mucolipin TRP cation channel 1)
- SCAI (suppressor of cancer cell invasion)
- TNFRSF14 (TNF receptor superfamily member 14)
- TCTN2 (tectonic family member 2)
- PIGH (phosphatidylinositol glycan anchor biosynthesis class H)
- ARMC6 (armadillo repeat containing 6)
- PRRG4 (proline rich and Gla domain 4)
- MYBBP1A (MYB binding protein 1a)
- APOL6 (apolipoprotein L6)
- PLCB3 (phospholipase C beta 3)
- PGPEP1 (pyroglutamyl-peptidase I)
- ZNF37BP (zinc finger protein 37B, pseudogene)
- SLC27A5 (solute carrier family 27 member 5)
- EPHX1 (epoxide hydrolase 1)
- KLHL26 (kelch like family member 26)
- CD38 (CD38 molecule)
- HSPA4L (heat shock protein family A (Hsp70) member 4 like)
- BST1 (bone marrow stromal cell antigen 1)
- CEP170B (centrosomal protein 170B)
- SREK1IP1 (SREK1 interacting protein 1)
- C1orf35 (chromosome 1 open reading frame 35)
- H2BC9 (H2B clustered histone 9)
- FOSL1 (FOS like 1, AP-1 transcription factor subunit)
- CTNNBIP1 (catenin beta interacting protein 1)
- TMOD3 (tropomodulin 3)
- ZNF862 (zinc finger protein 862)
- XYLT2 (xylosyltransferase 2)
- KIF20A (kinesin family member 20A)
- DDX54 (DEAD-box helicase 54)
- PDLIM2 (PDZ and LIM domain 2)
- R3HCC1L (R3H domain and coiled-coil containing 1 like)
- KIAA0753 (KIAA0753)
- UNC119 (unc-119 lipid binding chaperone)
- BSPRY (B-box and SPRY domain containing)
- RHOBTB1 (Rho related BTB domain containing 1)
- NMB (neuromedin B)
- ERN2 (endoplasmic reticulum to nucleus signaling 2)
- KATNIP (katanin interacting protein)
- ZNF134 (zinc finger protein 134)
- C5AR1 (complement C5a receptor 1)
- MRNIP (MRN complex interacting protein)
- RPL23AP32 (ribosomal protein L23a pseudogene 32)
- ZNF816 (zinc finger protein 816)
- KLHL12 (kelch like family member 12)
- CPTP (ceramide-1-phosphate transfer protein)
- LRP5L (LDL receptor related protein 5 like (pseudogene))
- QPRT (quinolinate phosphoribosyltransferase)
- ANKHD1 (ankyrin repeat and KH domain containing 1)
- ECI1 (enoyl-CoA delta isomerase 1)
- ASGR2 (asialoglycoprotein receptor 2)
- TRPS1 (transcriptional repressor GATA binding 1)

Set: clozapine-1289
